Organism: Homo sapiens
Source: Enrichr library RummaGEO DrugPerturbations 2025
Set type: genes differentially expressed after treatment with a drug or compound
Resource: https://rummageo.com/

Down-regulated or lower (8):
NR4A2 AMOTL1 ST6GAL1 APOLD1 CNN2 NR1D2 PER1 NEDD9

Set: GSE71972 11 V 10 HISTAMINE HUMAN
Study: GSE71972
